Self-Organization Polarized Cerebellar Neuroepithelium GSE63015 1
Homo sapiens, Enrichr library RNAseq Automatic GEO Signatures Human

Study: GSE63015
Set type: genes differentially expressed between conditions of a GEO RNA-seq study

Up-regulated or higher (250):
AARS1, ABCC1, ACAP2, ACTA2, ACTN1, ADA, ADAMTS12, AEN, APBB2, ARHGAP11A, ARHGEF2, ARID3A, ASCC3, ATIC, B2M, BAX, BBC3, BCAT1, BGN, BOC, BST2, C3orf52, CA14, CACNG7, CAD,
CCNB1IP1, CCND2, CCNG1, CCT4, CDKN1A, CENPH, CLDN11, CLIC4, CLMP, CMBL, CNBP, CNKSR3, COL14A1, COL1A1, COL2A1, COL4A1, COL4A2, CRABP1, CRABP2, CRTAP, CSPG4, CSRP1, CTDSPL, CTNNBIP1, CTPS1,
CTSC, CYP26C1, DFFA, DLK1, DOCK10, DRAXIN, DSE, DUSP6, DUSP7, EDNRA, EMILIN1, ENC1, EPHA2, ETS1, F11R, F2R, FBLIM1, FEZ1, FGD5, FGFR1, FKBP5, FLNC, FOXB1, FREM1, FST,
FTL, FXYD5, FZD10, FZD2, FZD7, G3BP1, GADD45A, GBX2, GDF15, GFPT1, GNL3, GREB1L, GRIA1, GSN, HIF3A, HMCN1, HMGA1, HMGA2, HOXA2, HOXA3, HOXA4, HOXA5, HOXA7, HOXB2, HOXB3,
HOXB4, HOXB7, HOXB8, HOXB9, HOXC10, HOXC4, HOXC5, HOXC8, HOXC9, HOXD4, HS3ST3B1, HSP90AB1, HSPA9, HSPD1, ICAM1, ID4, IFI16, IGFBP4, INPP5D, IP6K3, IRX2, IRX3, ITGB5, ITPRID2, JPH4,
KIF26B, KLHL13, KLHL4, LAMA1, LDHA, LGR4, LITAF, LNX2, LRIG3, LRPPRC, MAPK4, MCM4, MEST, MGAT5, MKNK2, MLLT3, MMP16, MMP2, MN1, MYCN, MYOF, NAMPT, NDP, NGFR, NID1,
NPM1, NPTX2, NTRK2, PABPC1, PAMR1, PAX8, PBK, PCDH10, PCDH18, PCDH8, PCSK6, PDGFRA, PDPN, PGAM1, PID1, PLAU, PLIN2, PLXND1, PMP22, PNP, POU3F2, POU3F3, PPAT, PRICKLE1, PRKAB2,
PRKCA, PRRX2, PRSS23, PRTG, PTCH1, PTCHD4, PTPRZ1, RACK1, RARG, RASL11B, RBPMS, RNF24, ROR2, RPL18, RPL22L1, RPL4, RRM2B, S100A11, SACS, SALL1, SAT1, SEMA5A, SEMA6D, SERPINH1, SESN1,
SH3BP1, SH3PXD2A, SKAP2, SLC12A4, SLC1A5, SLC29A1, SLC2A3, SLC4A7, SMAD3, SNAI2, SOX2, SOX21, SPARCL1, SPON1, SPRED1, SPRY2, SPRY4, SQSTM1, SSBP2, STC2, STRA6, STX3, TBC1D4, TCF12, TCOF1,
TENM1, TGFBI, TMEM119, TMEM132B, TMEM47, TNFRSF10B, TNFRSF10D, TNS1, TP53, TRAP1, TRIB3, TRIL, TRIM71, TUBB6, TXNIP, TYMS, TYRO3, UNC5B, VDAC1, VEGFA, VGLL3, WDR43, WNT5A, YBX3, ZMAT3

Down-regulated or lower (250):
ACAP3 ACSL4 ADAM11 ADGRG6 ADGRL3 AFAP1 AFAP1L2 AFDN AKAP6 ANK2 ANKH APC APC2 ARPC5 ASIC1 ASTN1 ATP2B1 ATP8A1 BASP1 BCAR1 BEX1 BMP1 C14orf132 CACNA1A CACNA1H
CADM1 CADM3 CALM1 CAMKV CASP3 CBFA2T2 CBFA2T3 CBLN1 CD82 CDH2 CDK14 CDO1 CELF3 CHGB CHL1 CLDN1 CLU CNST CNTN1 CNTN2 CNTNAP2 COL4A6 COL5A2 COLEC12 COLGALT2
CORO2A CRMP1 CTXND1 CXCR4 DAPK1 DCTN1 DCX DHCR24 DMD DMRTA1 DPYSL4 EBF1 EBF3 ECEL1 EDIL3 ELAVL2 ELAVL3 ELAVL4 EPB41L3 EPHA7 EPHB2 EPPK1 EYA2 FADS2 FAM110A
FAM219A FAM78B FNDC5 FZD1 GALNT12 GALNT16 GAP43 GCNT1 GDAP1 GDF7 GJA1 GLDC GNG4 GPC2 GPC3 GPM6B GPR155 GPRIN1 GRAMD1B GRIA2 GRIP2 HES6 HEYL HID1 HMGCS1
HS6ST1 HSPA12A IDI1 IGFBP3 INA INKA2 INSM1 ITGA7 KALRN KIF19 KIF1A L1CAM LMX1A LRATD2 MAP1A MAP1B MAP2 MAP6 MAPK8IP1 MAPK8IP2 MCAM MDGA1 MEGF10 MLLT11 MREG
MYL6 NAV1 NDRG2 NDST1 NEBL NEDD1 NEFL NEFM NEUROD1 NEUROD4 NEUROG1 NFASC NHLH1 NMNAT2 NNAT NOS2 NPR2 NPR3 NRN1 NTRK1 NUAK1 OLFM1 OLFM3 P2RX3 PAG1
PAX6 PCBP4 PCDH15 PDE5A PHF21B PHLDA1 PKIA PKM PKP4 PLXDC2 POU4F1 PPP1R17 PPP1R1A PRDM12 PRKG2 PTN PTPRD RAB6B RBFOX1 REEP1 RELN RHBDL3 RHOU RIMS3 ROBO2
RSPO1 RSPO2 RSPO3 RTN4 RTN4RL2 RUFY3 SCARB2 SCD5 SCG2 SCG3 SCN3A SCUBE1 SDC2 SDK1 SEMA3C SEMA6A SEMA6B SEPTIN6 SESN3 SEZ6L SIX1 SLC7A8 SMPD3 SNCG SNX18
SRRM4 SST STMN2 STMN3 STMN4 SULF1 SUSD2 SYP SYT11 SYT4 SYT7 TACC2 TAGLN3 TENM4 TGFBR1 THBS3 THSD7A THSD7B TMEM132E TMEM178B TMSB4X TP53I11 TP53INP1 TP53INP2 TPBG
TPPP3 TRHDE TRIM9 TRMT9B TSPAN18 TTLL7 TTYH1 TUBA1A TUBB2B TUBB3 UNC13A UNC5D VAT1L WFIKKN1 WLS WNT2B WNT4 WNT7B WNT8B WSCD1 XKR7 ZBTB18 ZIC1 ZNF385A ZNF385C
